AG-013608-5904
Homo sapiens, Harmonizome dataset CMAP Signatures of Differentially Expressed Genes for Small Molecules

Set type: small molecule perturbation
Association: gene-small molecule associations by differential expression of gene following small molecule perturbation
Measurement: gene expression by microarray

Increased expression (99):
- ABCB9 (ATP binding cassette subfamily B member 9)
- ADGRA2 (adhesion G protein-coupled receptor A2)
- ADGRB3 (adhesion G protein-coupled receptor B3)
- ADTRP (androgen dependent TFPI regulating protein)
- APBB2 (amyloid beta precursor protein binding family B member 2)
- ATP2B4 (ATPase plasma membrane Ca2+ transporting 4)
- BRF1 (BRF1 general transcription factor IIIB subunit)
- BRINP2 (BMP/retinoic acid inducible neural specific 2)
- CACNA1I (calcium voltage-gated channel subunit alpha1 I)
- CALCR (calcitonin receptor)
- CCR9 (C-C motif chemokine receptor 9)
- CD1E (CD1e molecule)
- CDH2 (cadherin 2)
- CEACAM1 (CEA cell adhesion molecule 1)
- CFAP410 (cilia and flagella associated protein 410)
- CHAC1 (ChaC glutathione specific gamma-glutamylcyclotransferase 1)
- CLDN17 (claudin 17)
- COL4A3 (collagen type IV alpha 3 chain)
- CPLANE2 (ciliogenesis and planar polarity effector complex subunit 2)
- CPNE7 (copine 7)
- CSF1R (colony stimulating factor 1 receptor)
- CYLD (CYLD lysine 63 deubiquitinase)
- DLC1 (DLC1 Rho GTPase activating protein)
- DLL3 (delta like canonical Notch ligand 3)
- DOCK3 (dedicator of cytokinesis 3)
- DOK4 (docking protein 4)
- EPS8L1 (EPS8 signaling adaptor L1)
- FRMD4A (FERM domain containing 4A)
- GPR6 (G protein-coupled receptor 6)
- HLA-C (major histocompatibility complex, class I, C)
- HOPX (HOP homeobox)
- IL17RC (interleukin 17 receptor C)
- INHBA (inhibin subunit beta A)
- IQCC (IQ motif containing C)
- KANK2 (KN motif and ankyrin repeat domains 2)
- KCNJ5 (potassium inwardly rectifying channel subfamily J member 5)
- KCNN4 (potassium calcium-activated channel subfamily N member 4)
- KDR (kinase insert domain receptor)
- KRT83 (keratin 83)
- LAT2 (linker for activation of T cells family member 2)
- LOXL3 (lysyl oxidase like 3)
- LRRC15 (leucine rich repeat containing 15)
- MATN1 (matrilin 1)
- MED16 (mediator complex subunit 16)
- MGAT3 (beta-1,4-mannosyl-glycoprotein 4-beta-N-acetylglucosaminyltransferase)
- MRAS (muscle RAS oncogene homolog)
- MRPL41 (mitochondrial ribosomal protein L41)
- MTCL2 (microtubule crosslinking factor 2)
- MTHFR (methylenetetrahydrofolate reductase)
- MVB12B (multivesicular body subunit 12B)
- MYLK (myosin light chain kinase)
- N4BP2L2-IT2 (N4BPL2 intronic transcript 2)
- NAA80 (N-alpha-acetyltransferase 80, NatH catalytic subunit)
- NDRG2 (NDRG family member 2)
- NEDD4L (NEDD4 like E3 ubiquitin protein ligase)
- NEIL1 (nei like DNA glycosylase 1)
- NFKBIB (NFKB inhibitor beta)
- NNMT (nicotinamide N-methyltransferase)
- NSUN6 (NOP2/Sun RNA methyltransferase 6)
- NUDC (nuclear distribution C, dynein complex regulator)
- PAK1 (p21 (RAC1) activated kinase 1)
- PCDH1 (protocadherin 1)
- PCSK1 (proprotein convertase subtilisin/kexin type 1)
- PLAAT2 (phospholipase A and acyltransferase 2)
- PSG6 (pregnancy specific beta-1-glycoprotein 6)
- PSMD9 (proteasome 26S subunit, non-ATPase 9)
- RAB33A (RAB33A, member RAS oncogene family)
- RARA (retinoic acid receptor alpha)
- RBMS2 (RNA binding motif single stranded interacting protein 2)
- RNF122 (ring finger protein 122)
- RPS6KA2 (ribosomal protein S6 kinase A2)
- RUSC2 (RUN and SH3 domain containing 2)
- RYR1 (ryanodine receptor 1)
- SEMA3F (semaphorin 3F)
- SEMA6A (semaphorin 6A)
- SEMA7A (semaphorin 7A (JohnMiltonHagen blood group))
- SHANK2 (SH3 and multiple ankyrin repeat domains 2)
- SIRT5 (sirtuin 5)
- SLC7A11 (solute carrier family 7 member 11)
- SMG5 (SMG5 nonsense mediated mRNA decay factor)
- STK11 (serine/threonine kinase 11)
- STOM (stomatin)
- STX7 (syntaxin 7)
- SYNE1 (spectrin repeat containing nuclear envelope protein 1)
- TIMP3 (TIMP metallopeptidase inhibitor 3)
- TLE2 (TLE family member 2, transcriptional corepressor)
- TMPRSS4 (transmembrane serine protease 4)
- TPMT (thiopurine S-methyltransferase)
- TSC22D4 (TSC22 domain family member 4)
- URB1 (URB1 ribosome biogenesis factor)
- VAMP1 (vesicle associated membrane protein 1)
- VWA5A (von Willebrand factor A domain containing 5A)
- WAS (WASP actin nucleation promoting factor)
- WHRN (whirlin)
- ZFTRAF1 (zinc finger TRAF-type and ring finger containing 1)
- ZNF493 (zinc finger protein 493)
- ZNF589 (zinc finger protein 589)
- ZNF646 (zinc finger protein 646)
- ZSCAN2 (zinc finger and SCAN domain containing 2)

Decreased expression (98):
IFT54, LMAN1, MAPK10, MBNL3, ENOX1, ASH1L, HOXA2, PLPPR1, AVPR1B, COLGALT2, C10orf95, IGKV3-20, CLGN, NANOG, CETN1, MALL, IFNA16, TRIM25, FSTL3, ABCC2, CCKBR, ZNF423, LGALS4, PLTP, IL12RB2,
INA, CLCN6, PSG11, XDH, SIPA1, KCNA3, CORT, AKT2, ITIH2, ARID5A, RGS20, TEX14, CHRNB1, TLR5, MANBA, FGR, FANCE, CHRNA6, PIM2, ARMC6, SLFN12, BCL2A1, GPX2, FCGRT, FKBP10,
RND1, S100A9, ZNF507, BMP15, ELSPBP1, LOC100286895, ALS2CL, CASS4, TDRD12, MYO15A, OSBP2, TBL1Y, SLAMF7, IFNA14, CXCR2, TMPRSS5, MEFV, TM4SF4, ZBTB48, SEMA6D, SETBP1, MRPS18C, GIPR, PCDHGA10, S1PR2,
PLAC4, HOXB2, DUOX2, OVOL1, KCNIP2, KCNK10, AFF4, GABRA2, ACTA1, SULT4A1, CLCA1, CD74, ACTN3, RAB3D, A1CF, KANSL1L, RAB40C, C1orf54, LRP4, ACAD10, CCDC9, ELOA2, IDI2-AS1
